Gene set: CPC006 EFO27 6H-bi 2536-10.0
Species: Homo sapiens
Database: Enrichr library LINCS L1000 Chem Pert
Set type: genes differentially expressed after treatment with a drug or compound
Resource: https://clue.io/

Up-regulated or higher (110):
- AAK1 (AP2 associated kinase 1)
- ABCA1 (ATP binding cassette subfamily A member 1)
- ABI2 (abl interactor 2)
- ACOX2 (acyl-CoA oxidase 2)
- ACOX3 (acyl-CoA oxidase 3, pristanoyl)
- ADGRE5 (adhesion G protein-coupled receptor E5)
- AKAP8L (A-kinase anchoring protein 8 like)
- ALDH7A1 (aldehyde dehydrogenase 7 family member A1)
- ALMS1 (ALMS1 centrosome and basal body associated protein)
- ANKRA2 (ankyrin repeat family A member 2)
- ANKRD12 (ankyrin repeat domain 12)
- AOX1 (aldehyde oxidase 1)
- APMAP (adipocyte plasma membrane associated protein)
- APOE (apolipoprotein E)
- ARHGAP28 (Rho GTPase activating protein 28)
- ARSD (arylsulfatase D)
- ATF4 (activating transcription factor 4)
- ATN1 (atrophin 1)
- BAP1 (BRCA1 associated deubiquitinase 1)
- BCL7C (BAF chromatin remodeling complex subunit BCL7C)
- BEST2 (bestrophin 2)
- BIN3-IT1 (BIN3 intronic transcript 1)
- BLOC1S1 (biogenesis of lysosomal organelles complex 1 subunit 1)
- BLTP2 (bridge-like lipid transfer protein family member 2)
- C1orf116 (chromosome 1 open reading frame 116)
- C1QBP (complement C1q binding protein)
- CA12 (carbonic anhydrase 12)
- CACNA1D (calcium voltage-gated channel subunit alpha1 D)
- CALCRL (calcitonin receptor like receptor)
- CALU (calumenin)
- CCND2 (cyclin D2)
- CD3G (CD3 gamma subunit of T-cell receptor complex)
- CD4 (CD4 molecule)
- CDC14B (cell division cycle 14B)
- CEP104 (centrosomal protein 104)
- CLN3 (CLN3 lysosomal/endosomal transmembrane protein, battenin)
- CNOT6 (CCR4-NOT transcription complex subunit 6)
- COCH (cochlin)
- COPS8 (COP9 signalosome subunit 8)
- CPOX (coproporphyrinogen oxidase)
- CRIPT (CXXC repeat containing interactor of PDZ3 domain)
- CYP2C9 (cytochrome P450 family 2 subfamily C member 9)
- DAPK1 (death associated protein kinase 1)
- DICER1 (dicer 1, ribonuclease III)
- DNTTIP2 (deoxynucleotidyltransferase terminal interacting protein 2)
- DPF2 (double PHD fingers 2)
- DRD1 (dopamine receptor D1)
- DSN1 (DSN1 component of MIS12 kinetochore complex)
- DYRK2 (dual specificity tyrosine phosphorylation regulated kinase 2)
- EAF2 (ELL associated factor 2)
- EI24 (EI24 autophagy associated transmembrane protein)
- EIF2D (eukaryotic translation initiation factor 2D)
- ENPP1 (ectonucleotide pyrophosphatase/phosphodiesterase 1)
- ERLIN1 (ER lipid raft associated 1)
- FAM135A (family with sequence similarity 135 member A)
- GGA2 (golgi associated, gamma adaptin ear containing, ARF binding protein 2)
- GM2A (ganglioside GM2 activator)
- GNL3L (G protein nucleolar 3 like)
- GOLGA1 (golgin A1)
- HESX1 (HESX homeobox 1)
- HLA-DRA (major histocompatibility complex, class II, DR alpha)
- HSPA1L (heat shock protein family A (Hsp70) member 1 like)
- INKA2 (inka box actin regulator 2)
- INSL4 (insulin like 4)
- IRS4 (insulin receptor substrate 4)
- ITGA8 (integrin subunit alpha 8)
- KCNK1 (potassium two pore domain channel subfamily K member 1)
- KRT31 (keratin 31)
- MAP3K7 (mitogen-activated protein kinase kinase kinase 7)
- MGRN1 (mahogunin ring finger 1)
- MSX1 (msh homeobox 1)
- NACA (nascent polypeptide associated complex subunit alpha)
- NPM1 (nucleophosmin 1)
- NR0B1 (nuclear receptor subfamily 0 group B member 1)
- NR0B2 (nuclear receptor subfamily 0 group B member 2)
- NRG1 (neuregulin 1)
- NRG2 (neuregulin 2)
- ODR4 (odr-4 GPCR localization factor homolog)
- OGFRL1 (opioid growth factor receptor like 1)
- OR1D2 (olfactory receptor family 1 subfamily D member 2)
- P2RY2 (purinergic receptor P2Y2)
- P4HA2 (prolyl 4-hydroxylase subunit alpha 2)
- PNP (purine nucleoside phosphorylase)
- POU3F2 (POU class 3 homeobox 2)
- PPFIBP1 (PPFIB scaffold protein 1)
- PRKCQ (protein kinase C theta)
- PSG3 (pregnancy specific beta-1-glycoprotein 3)
- PSMG1 (proteasome assembly chaperone 1)
- PTGES (prostaglandin E synthase)
- PTK2B (protein tyrosine kinase 2 beta)
- PTMA (prothymosin alpha)
- RAD50 (RAD50 double strand break repair protein)
- RASL12 (RAS like family 12)
- RETREG2 (reticulophagy regulator family member 2)
- SMC1A (structural maintenance of chromosomes 1A)
- SPP1 (secreted phosphoprotein 1)
- STX1A (syntaxin 1A)
- SYNRG (synergin gamma)
- SZRD1 (SUZ RNA binding domain containing 1)
- TAF1A (TATA-box binding protein associated factor, RNA polymerase I subunit A)
- TALDO1 (transaldolase 1)
- TANC2 (tetratricopeptide repeat, ankyrin repeat and coiled-coil containing 2)
- TBC1D1 (TBC1 domain family member 1)
- TCP1 (t-complex 1)
- THRA (thyroid hormone receptor alpha)
- TMEM230 (transmembrane protein 230)
- UBE2C (ubiquitin conjugating enzyme E2 C)
- UBR7 (ubiquitin protein ligase E3 component n-recognin 7)
- UCP3 (uncoupling protein 3)
- ZKSCAN5 (zinc finger with KRAB and SCAN domains 5)

Down-regulated or lower (81):
- ACSL5 (acyl-CoA synthetase long chain family member 5)
- AGK (acylglycerol kinase)
- AIMP2 (aminoacyl tRNA synthetase complex interacting multifunctional protein 2)
- AKR1C1 (aldo-keto reductase family 1 member C1)
- ALDH6A1 (aldehyde dehydrogenase 6 family member A1)
- ALX3 (ALX homeobox 3)
- ANO1 (anoctamin 1)
- ANO2 (anoctamin 2)
- APC2 (APC regulator of Wnt signaling pathway 2)
- ARHGAP33 (Rho GTPase activating protein 33)
- ATG9A (autophagy related 9A)
- ATP5PD (ATP synthase peripheral stalk subunit d)
- ATP6V1C1 (ATPase H+ transporting V1 subunit C1)
- BCR (BCR activator of RhoGEF and GTPase)
- BHLHE40 (basic helix-loop-helix family member e40)
- BMAL1 (basic helix-loop-helix ARNT like 1)
- CASP6 (caspase 6)
- CCDC106 (coiled-coil domain containing 106)
- CD209 (CD209 molecule)
- CDC23 (cell division cycle 23)
- CDK5RAP3 (CDK5 regulatory subunit associated protein 3)
- CEACAM5 (CEA cell adhesion molecule 5)
- CEP83 (centrosomal protein 83)
- CFLAR (CASP8 and FADD like apoptosis regulator)
- CHL1 (cell adhesion molecule L1 like)
- CLINT1 (clathrin interactor 1)
- CLPP (caseinolytic mitochondrial matrix peptidase proteolytic subunit)
- CNDP2 (carnosine dipeptidase 2)
- CREB3L1 (cAMP responsive element binding protein 3 like 1)
- DDIT4 (DNA damage inducible transcript 4)
- DDX3X (DEAD-box helicase 3 X-linked)
- DMAC2L (distal membrane arm assembly component 2 like)
- DNAH17 (dynein axonemal heavy chain 17)
- DNAJC4 (DnaJ heat shock protein family (Hsp40) member C4)
- DOK4 (docking protein 4)
- DYNC2LI1 (dynein cytoplasmic 2 light intermediate chain 1)
- DYNLT3 (dynein light chain Tctex-type 3)
- EIF3M (eukaryotic translation initiation factor 3 subunit M)
- EIF4A1 (eukaryotic translation initiation factor 4A1)
- ETHE1 (ETHE1 persulfide dioxygenase)
- FAM149B1 (family with sequence similarity 149 member B1)
- FERMT2 (FERM domain containing kindlin 2)
- FKBP14 (FKBP prolyl isomerase 14)
- GATA3 (GATA binding protein 3)
- GRIN1 (glutamate ionotropic receptor NMDA type subunit 1)
- GTF2IRD1 (GTF2I repeat domain containing 1)
- GTF3A (general transcription factor IIIA)
- H1-1 (H1.1 linker histone, cluster member)
- H3C8 (H3 clustered histone 8)
- HBB (hemoglobin subunit beta)
- HLA-DMA (major histocompatibility complex, class II, DM alpha)
- ILK (integrin linked kinase)
- IPO9 (importin 9)
- JPT2 (Jupiter microtubule associated homolog 2)
- KDSR (3-ketodihydrosphingosine reductase)
- LINC00574 (long independently transcribed non-coding RNA 574)
- LINC01565 (long independently transcribed non-coding RNA 1565)
- MACF1 (microtubule actin crosslinking factor 1)
- MTCL1 (microtubule crosslinking factor 1)
- NPRL2 (NPR2 like, GATOR1 complex subunit)
- NRAS (NRAS proto-oncogene, GTPase)
- OGT (O-linked N-acetylglucosamine (GlcNAc) transferase)
- PMAIP1 (phorbol-12-myristate-13-acetate-induced protein 1)
- PRB1 (proline rich protein BstNI subfamily 1)
- PRR15L (proline rich 15 like)
- RAB11B (RAB11B, member RAS oncogene family)
- RAB21 (RAB21, member RAS oncogene family)
- RBM6 (RNA binding motif protein 6)
- SH3BP5 (SH3 domain binding protein 5)
- SLC29A1 (solute carrier family 29 member 1 (Augustine blood group))
- TFDP1 (transcription factor Dp-1)
- TIMM9 (translocase of inner mitochondrial membrane 9)
- TSPAN4 (tetraspanin 4)
- TSPAN6 (tetraspanin 6)
- UGGT1 (UDP-glucose glycoprotein glucosyltransferase 1)
- WASF3 (WASP family member 3)
- ZNF395 (zinc finger protein 395)
- ZNF79 (zinc finger protein 79)
- ZNF821 (zinc finger protein 821)
- ZNF83 (zinc finger protein 83)
- ZNHIT6 (zinc finger HIT-type containing 6)
